Gene set: Physostigmine
Species: Homo sapiens
Database: Enrichr library LINCS L1000 Chem Pert Consensus Sigs
Set type: genes differentially expressed after treatment with a drug or compound
Resource: https://maayanlab.cloud/sigcom-lincs/#/Download

Up-regulated or higher (244):
CILP PDIA6 ZHX2 AKR1C3 LYZ ADCY1 TPSAB1 SPAG6 MELK YWHAE SCNN1A FARSA GRIA2 BCAT2 PLAA FBXO21 POU2AF1 RCBTB2 PAX5 ZNF160 MMP2 ABCB4 RET SFRP1 EEF1A2
TGFBI SIRT3 ADGRG2 HGF NDUFS6 MEIS1 MOCOS HOMER3 GMFB GPX3 AGT DCLK1 ARNT2 CYP26A1 CYB5R2 TIMP3 RTN2 PIGB COL4A6 CXCL9 CTSG PRDX2 PDGFC SOBP SLC27A2
MAP3K5 PRR11 AADAC CNDP2 FOXM1 STAP1 SLC30A1 SHC1 GPD1L SERPINA6 GTSE1 ZNF611 CGA KRT18 CA2 PTGDS NR2F6 UBE2C TTN HHEX AEBP1 STUB1 TRIP13 C3 LDOC1
AQP3 APOB GABRE APOA1 MSLN PLAAT3 APOH ELANE GSTT1 CSE1L CPA3 VRK2 PDIA3 ABLIM3 PDIA4 JPT2 PCSK5 IL32 ORM1 HMMR RUFY3 RHOBTB3 BAG3 EIF4G2 MTCL1
JCHAIN APOA2 HYOU1 DCK S100P AKR1C1 TLE4 RCOR3 FCER1A PCSK1 CHD7 ESR1 CPB1 PDE4D PCLAF FN1 NVL FBXO9 VLDLR CSRP1 RAMP3 IPO13 UGT2B28 IKBKE VTN
MTCH2 ELOVL1 CCNB1 PCCB BACH2 GOT2 LUM LGALS4 SERPINA1 CLU RGS13 BCOR SCGB2A1 CCL19 CKS2 RASL12 SNCA PCNA F13A1 ENPP2 CPS1 DLGAP5 TMT1A BPHL HLA-DRA
KIF20A TPD52 RRM2 CDC7 ATP8B4 CLC ALB SERPING1 MMD NCBP1 PDE10A BACE2 KRT8 DNAJA3 LY6E PBX3 MS4A3 CARHSP1 COL4A5 ZW10 FBXW12 PUF60 TCN1 ITIH2 MAP7
MAN2A1 SCGB1D2 SERPINE2 SELENOP BCL11A SLCO4A1 AGTR1 TM9SF3 UBE2G1 TSR1 CPE ALOX5AP ABAT MAF POLR2I SPIB CLPX GATM NARS2 SDF2L1 UBE2J1 TFF1 PDLIM3 ORC1 LIN28A
GAL PIK3C2B CHEK2 WT1 AMMECR1 CD40 EIF4G1 CENPE FOXF1 PIP4K2C VDAC1 NID1 CDC20 SSBP2 HELLS FKBP4 ACD PPP2R5A DENND1B GINS1 MCM6 AZU1 QPRT OTULINL TRIM14
CCDC69 PXDN DTX4 RARRES2 CELSR1 NIT1 WEE1 NBEA MANF FRY ARG2 STIP1 HSPB8 HOMER2 OSBPL10 SRM MAN1C1 TPD52L1 CCL2

Down-regulated or lower (243):
ERBB4 AP3M2 PLPPR4 CXCL2 MLF1 MDK NUDT9 RAB15 EPS8 CDK5RAP3 TCEAL9 SLC7A1 CEMIP MAL HINT1 F3 PDE4B ID3 ALCAM PILRB CLDN5 PTX3 PTK2B GNAI1 FAM107A
CD59 ALDH3B2 HMGCR LY96 P4HA1 PDP1 CAV2 STEAP1 KLF2 DAPK1 MAFF CD300A F2R RGS1 FOXC1 ELK3 FAM171A1 LTA4H SPATS2L HTRA1 DRC9 ETHE1 AOC1 LCN2 ARHGEF6
S100A7 LOX RARRES1 DYNC1I1 FOSL2 ENC1 TSPO RGS10 JAM2 SERPINB2 JUNB EIF4A2 LGR5 ATF3 EHF TSPYL5 MUC4 CYP1B1 STAT5A NUP85 CLDN8 THBS1 KDELR3 BTG1 RAP2A
JAG1 IGBP1 TTC3 BBOF1 PSMD4 COL18A1 INHBA PROM1 TACSTD2 IQGAP2 WNT5B DNTT UCHL1 IFT20 CAST RGS4 KCTD5 ATP5MC2 TSC22D3 CCN2 HES1 SLC12A7 SELL PLOD2 AK4
FPR1 SRC GADD45B ELF5 MCOLN1 NRN1 RGCC F2RL1 KIF5C G0S2 PLBD1 IFI44 KRT15 SLC6A14 FXR1 ACTA2 GSTP1 EFNB2 HSDL2 BATF3 ARHGEF10 S100A2 PDE4DIP MECOM NDUFB5
LZTS3 HS3ST2 ARRB2 DDIT4 DHRS2 CDKN1A SIGLEC15 EYA2 PLAUR VTCN1 KLF6 DKK1 NRP2 SNAI2 FABP7 SERINC5 ZIC1 TARBP1 TMC5 AREG LY6D EFHC2 PNMA2 CXCL8 ICAM2
OLFM4 MGST3 ELOVL5 HMOX1 KRT5 CAMLG AP3S1 SNAP25 MAFB CALB1 FGFR4 EMP1 PRKCQ SMURF2 R3HDM2 BAMBI NSA2 NEBL LYPLA1 IFITM1 INHBB SLC1A3 EVI2A FTH1 GADD45A
ZNF423 KCNJ16 CDC42EP3 SIX1 SNAPC1 MME CD83 TIPARP HPCAL1 NAT9 HSPA2 ANO1 RPL36 TUFT1 AKR1B1 COL11A1 CAPN6 FGR CD44 LAMP3 MMP12 DDX3Y DUSP2 LST1 MYCN
IER5 SOCS2 KRT14 YPEL5 CREB3L1 CSGALNACT1 CALCOCO2 BCL2A1 PEG3 TRIB2 KLF10 ATP6V1G1 SPARC GAPDH ANXA1 TNFRSF1B RTN3 SAT1 AQP9 SCD HS3ST3A1 JUN GYPC ACLY NT5E
VSNL1 SMAGP PIEZO1 GPR137B HOOK2 NME5 MPP1 THEMIS2 MARCKS TMEM268 CCL18 KLK11 NRIP3 HIGD2A LBH PLXNA1 NOTCH1 ASCL1
